Organism: Homo sapiens
Source: Enrichr library HDSigDB Human 2021
Set type: gene signatures collected for Huntington's disease research
Resource: https://www.hdinhd.org/

Genes (1898):
SRI, GPX1, CDKL1, KIF9, STIMATE, IFT52, ACACA, ELAVL3, DPH3P1, TXK, DCTN2, SOD2, CLEC2L, SHMT2, FAHD2B, NMI, TMEM42, GMPPB, GLE1, SLC44A4, SEMA3D, DNAAF2, PGAP4, FAM107B, IFIT1B,
NINJ1, SERINC1, POLR2D, KIFAP3, PRUNE1, THSD1, MLH3, LAMP2, ANXA5, LSM12, NENF, IGSF3, P4HTM, GDAP1L1, CEP97, NCEH1, RNASEH2C, GPR84, RBIS, CST7, ARL6IP5, ADAMTS6, ASB13, BRF2, POLL,
DCDC2, RNF217, KCNG1, ENSA, LRRC57, RACK1, MSRB3, NUCB1, PCDH20, CCT3, DEAF1, SLC4A2, TWF1, COMMD8, TCTN2, MTMR6, DUSP3, PLEKHA1, WWP2, RGSL1, POLA2, ZCCHC17, INSM1, UQCRFS1P1, TMED7-TICAM2,
XAF1, ST7, DERA, LHFPL2, KRT12, MIF4GD, COG8, CUL5, RINT1, MAIP1, CPTP, TRIM26, KIAA2013, DGKE, PRRG1, PTPRH, CFAP298, CHTF18, GNB1, STAT5A, FAM76B, CAPG, PEX19, KIF20A, SEH1L,
MAF1, ATOX1, HARS1, GNAI2, COL6A2, TPP2, GPRASP2, ATRAID, COX16, CTU2, NKAP, VPS26A, CCHCR1, FOXP4, RNF135, ANXA7, CTXN2, TRIR, SMAD1, VAX2, RRM2B, HMG20B, BCL2A1, DHRS4L2, ATP6V1B2,
FLT3LG, RBBP7, TM7SF2, OLFM2, PEBP1, GCSH, POLR2A, IRX5, NOX4, MAPK8IP2, ANKRD39, IFIT2, CCDC9B, GAPDH, DUSP15, WDR72, SUMF2, RNF43, TCEAL8, VPS35L, TSPAN31, NFYC, CA13, RXYLT1, ZNF212,
MORF4L1, PRELID3B, CXXC4, INTS14, MDP1, RNASEH2B, FGF1, PSMB10, HCAR2, BUB3, SCN9A, AMMECR1L, PCDH10, MID2, PCDHB12, LGI1, CTTN, AIFM2, DNM1L, SPC24, ANAPC5, PARP9, E2F2, PPP1R3F, BIVM,
TBCC, DOK7, ATL1, CD44, RTKN2, SQSTM1, SAMD14, PTP4A3, GALK1, CCT2, ATAD2B, CYP39A1, RNF2, B3GAT1, MSH3, TAGLN3, DEPP1, ZNF780A, B4GALNT4, GPR22, MECR, RTN3, SH3BGRL, TMEM67, RMC1,
ASPDH, DUS2, IFI44, AKR1B15, WRN, ADO, OASL2P, LCTL, ZNF219, NAA11, AKR1B10, CYTH1, OXTR, FBXO34, DSEL, CD99L2, ARL5C, CENPT, UNC45A, CORO1C, NYAP1, SEC22B, MTAP, DUSP16, HPGD,
MOG, GRPEL2, TIPRL, RUNX2, HERPUD2, TGFB1I1, TMEM169, METTL26, LTBP4, PEX13, GIPC1, PDHA2, PLEK, ZNF655, MMADHC, ARL6IP4, CD14, OLFM3, ZFAND2A, BCL7C, PTPN9, ARRDC2, PEA15, THOC2, ZSWIM7,
UCKL1, SNRNP25, EED, CDH15, SS18L1, RNF168, TEX9, TADA2A, GTF2A1, PTGS1, ZNF607, ZDHHC2, THOC3, MBTPS2, REEP5, GTF2B, PLAA, UBE2L3, WDR76, EMX2, NDFIP1, STK36, DCTN4, TNF, SNX7,
SLC35F5, CDIP1, HIGD2A, SAT2, SFMBT2, EBPL, CNTRL, WDR43, PCYOX1, KLF14, RAD51AP1, VWA5A, SGF29, VMAC, NUDT19, MLIP, SMU1, SGO2, MAGEE1, FAM32A, IL17RB, ASAP3, ARHGEF25, SPMAP2L, COG6,
PDE4D, OSBPL5, TUBGCP2, HSDL2, CCL18, KIAA0825, IL17B, PLAU, GPR137B, NT5C, TRIM3, NDUFC2, ZSCAN21, VPS29, PRCP, GAP43, FKBP7, SNAP47, SCG5, TSC22D2, CD82, RAI2, OTUD1, CCL5, KLHL9,
ANXA6, TSPAN15, SIRT2, FCGR2A, CDCA2, STAT6, ECE2, ARSB, COMMD5, HMGN3, MFSD11, PLA2G4A, SLC31A2, AQP11, SCN3B, PCDHB15, GFRA4, DLD, OSBPL10, BDH1, CYP7B1, ATP6AP1L, PABIR2, NIPSNAP1, SNX4,
MARCHF2, BRINP3, MATN2, ARMCX5, DSG2, TSG101, MARCHF5, TMED5, STK3, RNF170, EIF2S2, TP53RK, IK, CTBP1, MSRB2, GOLPH3, SRSF6, RIOK1, ZYX, MAEA, BMP4, PHACTR4, MRO, ATP10D, ICAM4,
RTL8C, ARL16, SMOC1, KLHDC3, PSME2, QSOX1, ITM2B, MX1, PHF10, WDR55, NDRG3, MNDA, ZNF740, GALE, LYZ, GPR85, PNMT, ATP6V1G1, THBS2, SILC1, AMACR, ENPP6, VPS37D, CH25H, TAGAP,
GORASP2, HOOK2, CHMP7, POLE, CLCN4, QARS1, SORBS3, PCDHB3, ADAM18, TSEN34, DDX31, ERCC3, DUSP23, STARD7, CORO1A, UBA3, NUDT4, IFT74, RGS19, IL13RA1, GPR45, PCNX4, LMX1B, SNX1, NAGK,
TIMP2, PITHD1, PEX10, ZCCHC12, GRK4, P2RX4, KLHDC2, STAM2, BCAR1, TOB2, DZIP1, ARL13B, RHPN2, LAD1, TPRG1L, CDC20, RAB6D, GTF2H5, PARP4, SORD, KIF7, MMP12, MACROD1, KDF1, HDHD3,
LMAN2L, ATAD1, NIPSNAP3A, ABCB10, RPL7L1, TRAF4, NCK2, KLHL5, MEG8, CD200, TBL3, CD9, SLC25A19, ACAT1, IFT80, FAM3C, CIMAP1D, CYB5R2, FLVCR1, GALNT4, POLR3D, GNG11, PAK1, ALYREF, HSD17B11,
HADHA, MRPL2, GOSR1, CFAP184, POLR3K, NPDC1, MINDY1, EEF1A1, FECH, GMPR2, SMYD2, NKX2-3, TTC9C, CCS, MRPS23, TCP11L2, SGPL1, MZT2B, MICU1, ZFP64, MAPRE1, MAP2K3, TUBA1B, MAN1B1, PGD,
IRF3, GDI1, LIPT2, WIZ, MESD, POLR3F, WDPCP, MRPS34, MYBL1, MACROH2A2, RPRM, PAFAH1B2, RAB2B, UBXN4, ZC3HAV1, KLHL4, SLC30A5, PPM1B, ENPP1, PTPDC1, SRPRB, CHP1, PEX11B, USP39, CHD3,
IRF2, SPPL3, SPOP, COPS8, PRRG3, NELL2, HIP1R, PSMD1, GNG3, APLP1, SEC24D, CHRNA5, DDX21, PLEKHA2, ARFIP1, ELL2, LRATD1, TEKT5, MRPL39, TPBG, MIEF2, TINF2, DHRS4, FLOT2, MYL6B,
CELA1, RAB32, IDS, CCL4, EIF3E, ZMPSTE24, CDIPT, RNF41, TUBB2B, FCGR2C, ATP9A, PLPP2, SACK1B, BRCA1, GPD1L, CIP2A, SIRT3, GSN, SLC26A6, CYP4X1, DSG1, HFE, TXNRD1, KIFC1, RAB18,
GPRASP1, MAD2L1, FCF1, SPATA2, ITPRID2, YIPF5, DAXX, VDAC3, RFX6, DPH3, RUFY1, TNFAIP1, FBXO22, FAHD2A, MEA1, SLC35D4, KCNQ4, TMEM126B, TDRD3, ZNF184, IRF7, RPUSD2, SCNN1A, RHPN2P1, TRUB2,
POC1B-GALNT4, PARP8, B2M, DLAT, EXPH5, POLDIP2, S1PR5, PCDH19, HOMEZ, MDM2, CZIB, IFT22, MYD88, APOL4, SPG7, ZC4H2, CACNA2D1, RHNO1, PMVK, NOPCHAP1, PRMT7, HOXC5, DYRK1A, SSR4, BCHE,
CENPL, SERP1, NFE2L3, CDR2, SNX10, BTF3, RPIA, TCEAL3, HES6, ACTR10, CCNI, CBX8, DDX54, TMEM268, NAXE, ZNF248, NACAD, SNX6, RRP15, RMI1, PSMA1, KCNU1, ST7L, SGCB, BBX,
NSUN7, ARMC5, CNRIP1, PSAT1, PRPSAP1, ISLR2, CITED2, CENPB, THBS1, BEX1, PHB2, QRSL1, YWHAG, SCRN2, METTL15P1, ORC2, SLC67A2, FAM174A, TMUB2, STMN2, CLEC7A, NEK7, GULP1, DPYD, TBC1D8B,
POGLUT3, GMNN, SKAP2, TMEM62, TMC3, TMEM154, PRICKLE2, WDSUB1, DANCR, CPOX, RAN, MAGED1, LIMD1, MIX23, SEC23B, GNG12, MARCHF8, CHAF1B, FNTA, P4HA3, RPS6KB1, GPR149, PIP4K2C, SMIM30, FKBP14,
TCTA, PLXNB3, PCDHGA4, SLC27A4, SMUG1, ZFAS1, FGD3, CCDC43, PLK4, HOXA7, CCDC47, TSN, PCDHB5, TMEM144, TNNI1, CLBA1, TAOK3, UBE2Z, LRRN3, TAF4B, USP25, XRCC3, TFCP2, BEND3, PSAP,
TCEAL9, LTK, WDR83, ATAT1, CETN2, ANXA9, UROS, ADPRH, PDIK1L, CCT4, DHRS4L1, ZNF418, PDCD1, EOLA1, SEPHS1, ZNF239, NFKB2, HMCES, WT1, GPR137, EXOSC2, CCDC138, INSYN2B, AATF, ANAPC7,
CLVS2, TLCD5, CCDC87, DCAF5, TMCC3, INO80E, PDK4, CARHSP1, UBE2H, GALK2, ZNF488, APOL2, MGST3, PSMC6, ACADVL, ENPP3, GREB1L, TRIM32, GPAA1, CSF2RA, MNS1, THNSL1, LCP1, CDKN2A, IDH3A,
CC2D1A, FBXO44, CISD2, CTF1, SSBP1, NUDT6, PTPRA, PRDX4, AHRR, PCDHB2, NKX2-2, ACOT1, ATP5F1B, ZNF354C, DHX57, TMEM9, SLC35E3, MSL3, TMX1, TMEM117, PFN2, EYA4, CIBAR1, ZNF235, RELB,
NAA10, METTL27, ATG4C, PCDHB4, TRIP4, ZNF136, RPP40, PCDHB14, GRN, NRN1, CNTN6, BAG2, BCAS2, COMMD1, GDPD1, AGK, TBCCD1, SYNGR2, MARCKS, BET1, ANKRA2, TIGAR, CYBC1, GRHPR, SLC22A17,
ADGRG2, RAB39B, NICN1, TMED7, RBBP4, GPKOW, RTL8A, MTLN, SULF2, ABHD5, FYTTD1, CHP2, MIS12, SLC25A16, UQCRFS1, UNC13B, LGALS3BP, GOLGA7, LRP11, LIPE, HSPB6, RNASEK, LPCAT2, UBE2L5, PCDH11X,
CCL3, LCA5, RIC8A, SLAIN2, TCP1, CCL15, NBDY, TOPORS, KLHL20, GPC1, MTX2, MOB3B, A2M, DPP10, TMTC4, CDC42, CCN1, CHDH, ARPC5, UBAP1, GPR65, FBL, ANXA3, SUMO3, CEBPD,
STAT1, TUFT1, SS18, PCNA, MORF4L2, ASXL3, CAB39, GALNS, GUSB, MRPL20, PAFAH1B1, MVK, ITGA4, PMM2, CD52, INCENP, SLC25A24, CHPF2, LGALS1, COMMD9, NIF3L1, PMPCB, SH3YL1, ALDH3A2, LHFPL5,
RDX, CYB5R3, CXCL10, MIR22HG, AFMID, RNF208, VEZT, LTV1, MNAT1, SAP30, ZNF580, RELCH, MAPRE3, TMUB1, RP9, KDM6B, DGCR6, COPS5, MIR412, MAPDA, GNAI1, EMILIN2, SLC6A15, FAH, CTTNBP2NL,
PDCL, RIOK3, MGAT2, DCX, RAD23B, SATB1, GAS2, TGS1, LIMK2, PTPN21, CCDC122, ABCF2, KIFBP, FCGR1BP, F8A2, SLC37A3, PCDHB6, QSOX2, ADNP, DERL1, FOLH1B, AMFR, EOLA2, SCFD1, SNRNP48,
SHISA3, MIR100HG, MED19, HOXC4, RNF114, SELENON, SCML2, LAMC2, PAX6, WASHC5, BCL2L11, MPHOSPH6, CYP2J2, HAUS4, PFKL, SNRPB, BSCL2, NDUFA8, LDLRAD3, CTSL, PTP4A1, LCMT2, SAMHD1, FBXO21, ZNHIT3,
GSTM4, KIF4A, TSPAN3, YIPF6, PSPC1, FLNC, PARP11, CWC27, CSNK1A1, WLS, ETFDH, WDR26, PHYH, EVI2A, HEXIM2, ARMCX5-GPRASP2, RCAN3, SNX12, RCC1, STAMBPL1, POFUT3, ATP6V0A1, USP14, RDH12, ADI1,
CDC50B, ATCAY, RAB2A, PLEKHH2, EDEM1, PCDHB8, ACSL5, ABCB4, E2F3, ENKD1, FSD1L, PSMB4, RRAGA, SERPINA3, EID2, BLCAP, LRRN1, CFAP410, FAM117B, TOX3, RBBP8, PAX2, GTF3C6, APOLD1, PTPRF,
DDX52, PTDSS1, TMEM98, EIF4G2, CNPY4, F8A3, FCGR2B, CCDC126, LYPLA2, SYN1, NR2C2AP, MSTO1, CSNK2A1, FIGNL1, COPE, CISD3, ASB7, BRMS1L, NDUFC2-KCTD14, HMGB1, PCBD2, CHMP1B2P, PHF6, ELOVL4, PRKAG1,
ELOA, LGALS8, ASNS, PRIM2, PRPS1, ACOX3, CTSS, KLHL14, RAF1, ZFP37, STX12, CARD19, DEDD2, WRNIP1, SARAF, EID1, PRR22, TGM1, NQO1, IREB2, TPX2, GPR15, ABCF2-H2BK1, PLPP1, VBP1,
ERCC8, FIBIN, PSMD6, MBLAC1, TMEM150A, HNRNPH2, RNF11, LGALSL, SSPOP, ASB8, NME2, CDC45, HEXIM1, TTLL1, TDRD5, NAP1L3, PVR, RBM11, RRS1, AKAIN1, POLR1C, C1QTNF6, CCNQ, AP2S1, SPRN,
CCDC120, GTSE1, RAB21, PGAM5, ICA1, TMEM123, TMEM150C, KLC1, PRKAB2, ITGAD, ARB2A, FLOT1, PRRC1, BID, FAM219B, GPI, CEP164, ANAPC2, TMEM218, EIF1B, ZRANB3, HOXC6, PALM3, MCM6, TEDC1,
TRAM1, RNASEL, USP22, CKS1B, RPP21, GINM1, RFC3, BMI1, CCAR1, TMEM115, POC1A, RLIM, MCM2, SPAG6, ZCCHC8, STRAP, EPM2A, TNFRSF11B, JPT2, ZNF711, RACGAP1, EMD, ZCCHC3, MINPP1, ALKBH4,
UST, GEMIN7, GALNT6, UNC50, LETM1, CYBA, CGGBP1, SLFN11, ACOT9, CCNDBP1, HTR2C, USP18, HSPA8, GSPT2, MAP3K7, VCP, RAP1A, NUP93, NOL3, CDH22, SLC4A10, NOL11, SLC27A2, ACOT7, HPS6,
TSNAX, EEFSEC, RAB9B, CMC1, MGST2, TUSC1, LIN28B, PSMC4, DMRTA1, CCDC177, ONECUT1, AGPS, TIMM22, UCHL1, TIMM50, SHC1, JMJD4, FAM53C, LANCL2, GARS1, THOC7, FAF1, EIF2AK2, EEF1A1P5, FBXO28,
RGS13, DSTN, TMEM43, SLC34A3, NOA1, TUBB2A, SLC16A3, HACL2, MYO1E, DDC, MRPL28, CBX4, ZNF322, ANKRD45, EYA1, FAT1, PCDH11Y, UCHL5, SREBF1, PHLDA1, ANP32E, FOLH1, BYSL, MTRR, SNIP1,
RTP4, DIPK2A, DOLK, EEF1E1, PPP6C, DACT3, TRPV2, PTGS2, SAR1A, PPP2R1A, RSRP1, STK33, ADH5, APOL1, TAPBPL, ELMO3, SNX21, RPA1, BTD, CCDC32, RECQL, TRIM17, MEIS1, SOX8, SUSD1,
EHD4, RNF26, SPATA7, EN2, SOX11, TOR1AIP2, YWHAE, PNPO, JKAMP, MGARP, BCAP31, PCDH15, GCLM, TSPAN6, DHRS1, CYBB, PSMD7, DGKA, PSME1, FMC1-LUC7L2, PON2, LRRC4, KDELR2, KLHL12, DHDDS,
NPHP1, MYADM, ATP5MC1, PCDHB16, LRRC14, CTSZ, PRSS16, KRT20, TPM3, MAPKAPK2, SNX17, ASF1B, RAD18, FAABTP, PEX14, PRIM1, PMF1, FEZ2, FCGR1A, NKPD1, HDAC1, SYDE2, METAP2, SLC15A1, STOML1,
RC3H2, SNX16, KAZALD1, ANKRD49, NSL1, COL2A1, ZKSCAN1, VEZF1, TMPRSS5, ABCA8, TMEM151A, SLC12A2, UPF3A, XPA, TBCA, ISL1, PLPPR2, PRORSD1P, ARPC1B, TCF12, SUV39H1, NPLOC4, CDC50A, MRI1, TMEM68,
PCDHGA2, FMC1, CDKL2, PYHIN1, LY86, METTL15, SRSF2, TP53I11, EHD3, AAGAB, GPATCH2, H2AC8, NIPSNAP3B, ETF1, KANK1, CTSV, KANSL1, STXBP2, GUK1, HIRA, LMBR1, ZFP30, CCL4L2, CHUK, TNNT2,
IRGM, RUFY3, NUDT13, WIPF1, ARRDC1, ATP6V1A, TXNDC17, MON1A, RAB22A, ZNF7, SGK2, ECHDC2, MX2, DIS3L, AIP, ASH2L, CDH18, ERGIC3, RPL18, PSMC3IP, TRAPPC3, KAT14, POGLUT2, ZFAND5, GTF3A,
RDH13, NDST3, TADA1, RCC1L, ALG9, GSTO1, PAIP1, ECH1, HK1, ETV1, OPRL1, DGCR6L, PRKCQ, EXOG, SUV39H2, SOWAHC, ZNF780B, NR1H2, CPA5, EIF2AK1, BCL10, SLC18B1, ZNF764, CSNK1D, GPSM2,
BPNT1, TMEM183BP, TCEA3, CCDC148, PCK2, REPS1, GATD1, PCDHB11, ZNF251, ADAM9, EXOC3L1, POU4F1, YEATS4, NOP14, YWHAQ, CCL3L1, ECI2, SMPD1, RBM27, UGDH, TFPT, PGC, WTIP, MLLT11, CCT8,
COMMD2, THYN1, CEP192, STX7, SLC67A1, PRKAR1B, DBNL, RBM43, SNX2, SURF4, GPR21, KRCC1, PCDHB7, LRRC55, ZNF367, STRADB, DIPK1B, ARHGAP17, ATG4B, SAV1, NR3C2, SCTR, CTPS1, VIM, CYTH2,
TMEM278, PRKAR1A, KLF8, CAPRIN2, ZFTA, NOD1, CHMP1B, CHMP2B, PRELID1, MYO1C, NFATC2IP, ZDHHC16, RSL1D1, SLFN13, LGALS2, SPINT2, FYN, KIF4B, MBLAC2, AKR1A1, PAK2, OMG, CSDE1, KIZ, TXNDC15,
SYP, GFAP, PTPA, PSMC3, IFNGR2, FAIM2, RPA2, RNPEP, GATA6, ZWILCH, OSBPL11, PLK3, ZFAND4, DDR1, HCAR3, ADSS1, NPAT, CREBZF, TAF15, PDHA1, SQOR, H2AC4, NUP133, PHF2, SEMA4D,
TRADD, ZNF282, OAS1, HYAL2, TMEM147, CAST, CTDP1, CHADL, MZT2A, LIPG, NUDT1, SPNS2, IKZF5, COL5A3, MAGED2, XRCC5, HSPA13, TWSG1, BEX3, ARMCX2, MDH2, SMARCB1, POLE4, IMPDH2, CYP27A1,
POLR1E, POP4, RNF122, HAS1, ROM1, RAB23, SPATA1, B4GALT7, PSMD13, EFNA2, RAB4B, CSE1L, ATXN10, TRAPPC14, GPR176, SEC22A, SLC25A38, PPM1G, CHM, NOVA1, ANTKMT, CSNK2A3, BEX2, CCDC71L, RPL7A,
MED11, CLTB, ZBTB33, SEC61A2, VPS4A, TRMT2B, PIK3R5, SHISA5, NFXL1, DDX60, COX19, SHCBP1, ATF3, ZNF777, COQ10A, TMEM9B, EIF4A2, STN1, RAG1, PDK1, CDR2L, TDP1, BAK1, PARP12, RARS1,
SYDE1, PCBP4, CCL4L1, ADA, FAAH, TADA2B, SLC26A9, ELP2, DEGS1, ZNF383, MARCKSL1, SLC39A1, FKBP1B, PCYT1B, AAMP, FLCN, ZNF585A, ZNF333, TCEAL5, FAM185A, ATP10B, BCKDK, PMF1-BGLAP, USP41P, JAM3,
BNIP2, COL9A3, DUSP5, IDNK, PCNP, GALNT10, DDX1, SLC17A5, VILL, APBB2, IL11, POU6F2, OTUD7B, AIG1, RTL8B, LPO, PCBP1, SGSH, TAF2, FEN1, WDR44, SHROOM1, PRKRA, RAB44, TWIST1,
SUMO2, SPCS3, STUM, NSFL1C, RRAGC, TBC1D22B, NOP16, TMEM165, B3GALNT1, RPS6KA6, CNOT8, SRP9, TBKBP1, ENKUR, DDX5, WDR91, NCKAP5, NKX2-8, AKIRIN1, SCAPER, ZNF585B, GUF1, TYW2, TLR2, ORMDL1,
TNIP3, SRPK3, RABAC1, SYTL2, CHAF1A, COQ3, THTPA, MINDY3, SMYD4, TTLL12, NDE1, PCDHB13, TUBA1A, CDKN1C, TMEM183A, ACY3, SH3BP5, SPR, COMMD3-BMI1, EXOC7, CBLB, CCL23, VPS28, TMEM237, SCCPDH,
TMEM141, EMX2OS, LGALS3, BTBD6, ELF1, FAHD1, TBCB, TXNL4A, TMEM59L, SI, XPNPEP1, SPRYD7, TMEM177, TMC6, ALG2, UBE2E3, APMAP, ASB1, GPD2, PCDHGA1, CUL4A, SRSF12, RFC2, DTL, DACH2,
SPMIP8, LYPLA1, MASTL, TCEA2, OLA1, TRAPPC9, MFSD6, CCL3L3, MAFK, KBTBD7, PSMG3, LZTS2, CRYZL2P, DDX25, DHX37, PHF20, ARHGDIG, ASL, CCT6A, ATP6AP1, UBXN7, NUP43, IFIT1, RAB6A, ITGAV,
NUDT12, ZCCHC18, IMPA1, PRKACB, ARL5A, S100B, USF1, CYC1, COX6B2, ZNF202, DCK, SERPINB6, COQ7, UBB, UBA2, ACOT2, PPFIA2, RCHY1, ABCA7, F8A1, SMC4, TBPL1, CCDC86, NGLY1, PIGF,
TCF19, XIRP1, TET2, NME1-NME2, LRRIQ3, CLIP3, SAMD9L, GOLT1B, COX6A1, EIF2B4, LAPTM4A, FANCG, NFYA, PTBP2, LRRC41, PRKDC, GLB1, ATP6V1F, HSD17B4, INTS6, DNAJC12, SLC45A3, RMP64, RABEPK, CEP76,
GLOD4, STIL, NPY1R, SENP5, SEPTIN4, ZFP90, GNB4, PPP1R13L, ZNHIT2, YKT6, TCFL5, DOCK9, DSP, RRN3P2, RAB33A, ITK, EIF6, HTRA2, KIF11, VMA21, FAM169A, SRSF11, GDPGP1, NME2P1, ARMCX1,
TCERG1, FBXL5, WDR1, XPOT, ZNF317, NCKIPSD, XRCC2, MCL1, CHIT1, CEBPB, APOL3, NAP1L2, FSTL5, PRDX2, EFEMP2, FXYD7, CCDC127, RNF225, SLC25A46, PIH1D1, PRMT3, ARMC3, CLDN14, CDC23, COMMD7,
DEPDC7, SLC35E4, CYB5R1, UBA1, PSMD2, TNFRSF13C, UBC, ITGAX, PPIL3, MRPS11, KAT2B, CLCN3, NCAPH, NKX6-1, MSH2, EXD2, HIGD2B, AP1S3, DLEU7, PAPSS1, DNAJC15, ZNF449, TJAP1, POLR2M, TPD52,
TRNAU1AP, PRMT6, SLC66A3, CNP, RANBP17, TRPC7, ATL3, RABGAP1, HSPA2, RBM3, CMAS, NPR2, OLIG1, ELOF1, NDUFB6, B4GALT6, FGFR4, BCOR, EDA2R, RSAD2, PUS1, SLC5A5, ZBTB6, GCA, SMIM24,
RRN3, SURF1, VGLL2, SMC2, APOOL, STX18, IL12RB1, PRNP, TM7SF3, ZFAND6, SLC75A1, RAB6C, CCDC50, CD74, FAM204A, PID1, WDR59, VWA5B2, GPR62, RDM1, COL9A2, HTRA3, ONECUT2

Gene set: Up-regulated Genes In Striatum Of 10 Mon HD Q175 Mice Vs Q20 PMID26900923
Study: PMID:26900923
